Organism: Homo sapiens
Source: Enrichr library LINCS L1000 Chem Pert Consensus Sigs
Set type: genes differentially expressed after treatment with a drug or compound
Resource: https://maayanlab.cloud/sigcom-lincs/#/Download

Up-regulated or higher (242):
ACD, ACOT9, ADA2, ADGRE1, ADGRG6, ADGRL2, AEBP1, AHCY, AIMP2, AKR1B1, AKR1B10, AKR1C1, AKR1C2, AKR1D1, ALDH1A1, ALDOA, AOPEP, ARHGEF40, ARMCX1, ARMCX2, ATP5MG, ATP8B1, AURKB, AXL, BDH1,
BGN, BMP4, BTG3, C9, CADM1, CCNB1, CCNB1IP1, CCNE1, CD1D, CD200, CD99, CDCA4, CFAP20, CHEK1, CILP, COA3, COL10A1, COL2A1, COL9A3, COLEC11, COMP, CPD, CPE, CPNE1, CPS1,
CPVL, CRABP1, CSE1L, CYP1A2, CYP2A6, CYTL1, DACT1, DAPK1, DCTPP1, DFFA, DIAPH1, DKK1, DKK2, DLK1, DLX2, DMTF1, DOCK4, DSE, DSTN, EEF1D, EI24, EIF3H, EIF3K, EIF4G2, ELANE,
EMC9, ENO1, ENPP1, EPB41L4B, EPHX3, ERGIC3, ESD, ESM1, ESRP2, EXPH5, EXT1, F2RL1, FBL, FBXO11, FBXO2, FCN2, FDX1, FKBP14, FLNB, FNBP1, FRY, FRZB, FSTL1, FXYD5, GABRE,
GAS2, GCH1, GINS2, GLA, GLS2, GNAS, GOT2, GPI, GSTM3, GSTT1, HAPLN1, HEATR1, HLF, HNRNPD, HOXA5, HOXB6, HOXC6, HOXD1, HSPG2, IFITM2, IFITM3, IFRD2, IGSF3, IKBKE, INAVA,
INHBA, IRX5, ITM2A, JAM3, JPT2, KLF6, KLF9, KLHL21, KRT18, LAMP5, LBP, LGR4, MAL, MAP7, MAPRE2, MCAM, MFAP2, MMP2, MPO, MRPL15, MRPL20, MTHFD1, MTUS1, MXRA8, MYH10,
MYL9, NAE1, NDN, NDUFB8, NFAT5, NFATC3, NKX2-1, NOP56, NR3C1, NSG1, ORMDL2, OXA1L, OXCT1, PAWR, PDE8A, PDGFD, PELI1, PFKP, PFN2, PGAM1, PGF, PIK3CD, PLCXD1, PLEKHM1, PLK1,
PLS3, POGLUT2, POLR2I, PON3, PRELP, PTBP2, PTGIS, PTPN13, PUF60, RAB11FIP2, RCBTB2, RDX, RGS2, RGS3, RHOBTB3, RIPK4, S100A10, SC5D, SCAF4, SCAND1, SCG5, SERPINA7, SGK1, SLC22A1, SLC25A3,
SLC25A6, SLC35A3, SLC35G2, SLC43A3, SMC1A, SNRPB, SNX7, SORL1, SPIN1, SRSF6, SST, SVIL, TARDBP, TCP1, TCTA, TENT4A, TEX10, TFPI2, TGFB2, THBS2, TMEM204, TMEM47, TMSB15A, TNFRSF10B, TNFSF15,
TP53, TSPYL4, TUBB4B, TXNDC9, UBE2C, UBE2E3, UCHL1, UGT2B15, UGT2B17, UGT2B28, VAT1, VNN1, VPS72, WDR73, ZC3HAV1, ZNF721, ZW10

Down-regulated or lower (244):
A2M ACOT13 ADAM9 ADIRF AHSP AIM2 ALAS2 ALDH5A1 ALOX5 ANKRD10 APOBEC3G APOD AQP1 ARFIP2 ARL4A ASAP2 ASNS ASXL2 ATP2B4 BANK1 BASP1 BLNK BLVRB BPGM BTG1
BTG2 C1S C3 CA2 CARMIL1 CCNA1 CD320 CD74 CD79A CDK14 CDK19 CDKN1A CENPU CFB CHN1 CHST12 CLCN3 CLIC2 CLIC5 CLU CNN3 COG7 COLEC12 CPM CR2
CRELD2 CSF2RB CSRP2 CTSH CXCL13 CYP1B1 CYP51A1 DAXX DDIT4 DEPP1 DGKZ DHTKD1 DMTN DNAJB9 DPEP1 DRC9 DST DUSP5 EIF1AY EPB42 F3 FABP4 FAM107A FCMR FGFR3
FKBP11 FXYD3 G0S2 GALNT10 GATM GCLC GDF15 GFAP GJA1 GLUD1 GLUL GMPR GNG11 GPM6B GPRC5A GRIA2 GSAP GSDME HBB HBD HBZ HERPUD1 HLA-DOB HMGCS1 HSD17B4
HSPA2 IDH1 IGFBP5 INSIG1 IPO13 IQSEC1 ITGB4 JCHAIN KAT2B KCNN4 KDM5D KLF1 KLF5 KLK11 KLRK1 KRT13 KRT14 KRT15 KRT17 KRT23 KRT5 KRT6A KRT6B LAMP3 LAP3
LBH LGALS3 LHFPL6 LMO4 LPL LTBP1 LYN MGLL MME MS4A1 MSMO1 MT1M MTCL1 MXI1 NCF4 NEU1 NPL NT5E NTRK2 NUPR1 OGFRL1 OPN3 P4HB PAX5 PBXIP1
PCDH17 PDGFC PDIA4 PF4 PI3 PIK3CA PIP5K1B PLCB1 PLEKHF2 PLPPR4 PODXL POU2AF1 PPARG PPBP PPOX PPP1R15A PRKAR2B PTP4A1 PTP4A2 RAB29 RARRES1 RASSF2 RBM38 RBM47 RCAN1
RNASE6 RND3 RUBCNL S100A7 S100A8 S100A9 SAT1 SCD SEC14L1 SEC62 SEL1L3 SEMA3C SERINC5 SERPINA5 SFRP1 SH3YL1 SLC15A2 SLC16A1 SLC1A3 SLC22A5 SLC24A3 SLC26A2 SLC30A1 SLC4A1 SLC6A8
SLC7A8 SLPI SMARCA2 SMYD3 SORBS1 SOX13 SOX9 SPARCL1 SPINK1 SPRR3 SPTBN1 SRGN STK17A SYT1 TACSTD2 TAOK3 TAX1BP1 TBC1D9 TCL1A TENT5C TGFA TGM2 TMC5 TMEM158 TMOD1
TMT1A TNFSF10 TNNT1 TPST2 TRAPPC6A TRIB2 TRIM22 TSPAN13 TST TWF1 TXNIP UAP1 UBXN6 UGCG VEGFA WASHC4 XK ZBTB18 ZIC1

Set: EBPC
